Gene list: CPC016 MCF7 6H-cucurbitacin i-10.0
Species: Homo sapiens
Database: Enrichr library LINCS L1000 Chem Pert
Set type: genes differentially expressed after treatment with a drug or compound
Resource: https://clue.io/

Up-regulated or higher (162):
AASS, ACO2, ADCYAP1, ADGRL4, ADH5, ADO, ALDH3A2, ANGPTL2, ANP32A, AP2S1, APBB2, APEH, APOB, ARF3, ARHGEF3, ARID1A, ART1, ASRGL1, BAG4, BAHCC1, BAP1, BCAN, BCLAF1, BNC2, BOP1,
BPESC1, BUB1, C11ORF48, C11orf71, C2CD5, CA14, CA4, CACNG4, CACNG5, CAT, CBLL1, CCDC59, CCL18, CCL25, CCND2, CCR9, CD244, CDC40, CDHR1, CENPI, CEP76, CFH, CGGBP1, CHD8, CHRNA4,
CHRNA9, CHRNG, CLDN7, CLN8, COL8A2, COPZ2, CORO1A, CRB1, CROCC, CTBP1, CYB561, CYP2A7, CYP4A11, DCAF10, DCAF11, DCTD, DHRS7, DNAJC22, DPM2, DPYSL3, EI24, EIF1B, EIF5B, ELAC2, ELAVL1,
ERAP1, ERLIN1, ESR1, FBXL12, FBXW10B, FER, FERRY3, FGF5, FGF6, FLAD1, FOXC2, GAA, GABRB3, GABRG2, GATA1, GCGR, GLUL, GRN, GUCY1B1, GYS1, H2BC21, HCFC2, HDAC6, HDGFL3, HEMK1,
HLF, HMX1, HNF4G, HOMER2, HOXD1, HRC, HSD17B11, HSF1, IFNGR1, IGSF9B, INTS1, ITGA5, ITGA6, ITPR1, JPT2, JUN, KIRREL1, LAMP5, LAP3, MAIP1, MAP2K5, MBNL1, MVB12B, NR3C1, NUSAP1,
ODR4, OTULINL, P4HA2, PCLAF, PIGB, PKP3, PLEKHH3, PPP1CC, PRCP, PTK2B, RAD50, SH3BP5, SLC27A3, SMNDC1, SNCA, SORBS3, SPEN, STX1A, SYK, SYNGR3, TAF1A, TAF4, TBC1D1, TCERG1, TLCD3A,
TRIM13, TSKU, UBE2C, UBQLN2, UGCG, USP1, UTP14A, VWA7, XPNPEP1, ZNF839, ZNF93, ZNRF4

Down-regulated or lower (112):
ARID1A SERPINB13 CBLB AFF1 PATJ ANK2 TMEM144 ETF1 CD3G IMPG1 CDH2 KCNK15 AKAP13 FERMT2 IFI44L TAPBPL NRTN CTNNA1 PSG3 DSP CPOX NUP188 CALD1 GNG12 AOX1
CD4 COX7C ACAA1 GFAP PPP1R14B MTCL1 IPO7 NOTCH1 INPP5B XK ADD3 KLK8 WSB2 MARS1 IGFBP1 COPB2 ALDOC RREB1 TUBB6 RFC5 NRSN2 NALF2 EDA2R TAX1BP1 EED
DLK1 DNAJB1 EID1 CNOT8 YRDC CNOT3 CBFA2T2 GAS7 CYP11A1 MCTP1 ADCK2 BBIP1 ELK4 FKBP1A IMPDH1 ATIC CNOT4 RETREG2 ABHD5 SOD2 NQO2 HELZ REEP4 ACTL7A CLEC1B
ATP6V0A1 CPNE6 SLC29A1 MSH6 RABEPK MAN2B1 CD320 RFPL2 PARD3 DICER1 WNT7A RPL18 RIMS2 P2RY2 ASGR1 GMNN GSTM1 BCKDHB SRC PUS7L DTNA CALY LINC01565 DTNB CDO1
SPINK2 FKBP4 NR4A2 KDM5B PLXNA1 ALDOA LETM1 APAF1 ALDH18A1 LBP ATP8B2 CMPK1
